Organism: Homo sapiens
Source: Enrichr library LINCS L1000 Chem Pert
Set type: genes differentially expressed after treatment with a drug or compound
Resource: https://clue.io/

Up-regulated or higher (83):
AFF1, AHCYL2, ANGPT2, ARHGAP19, ARHGAP28, ART3, ATAD2, ATP6V0A1, ATP6V0E1, ATP8B2, ATXN2L, BABAM2, BAG3, BCL7C, BMP15, BNIP3, CCND1, CCND2, CDKN2A, CEP68, CLU, COCH, DECR2, DMWD, EID1,
EXT1, GNG12, GPRASP3, GZMK, HAX1, HBB, HLA-F-AS1, HNRNPA3, HSPA1L, HTR5A, HUS1, IER3IP1, IFNGR1, IFT74, IGFALS, IL22RA1, INPP5D, ITCH, ITGA2B, JAK3, KCNJ1, KCNJ12, KCNK10, KCNK5, KDM3A,
KIF18B, LAMP2, LEPR, LOC100288594, LPAR2, MEAK7, MFNG, MSX1, MYO10, NEU2, NPM1, NR4A3, NRP1, PATJ, PDE4DIP, PIGF, PPFIBP2, PPIA, PRC1, PRKCI, PROS1, PRPSAP2, PTPN12, PTPRC, RNF34,
TAF1D, TCF12, TCF20, TGFBR2, ZNF407, ZNF629, ZNF821, ZNF83

Down-regulated or lower (72):
- ABCA5 (ATP binding cassette subfamily A member 5)
- SOX11 (SRY-box transcription factor 11)
- PLEKHM1 (pleckstrin homology and RUN domain containing M1)
- ANXA9 (annexin A9)
- CTRB2 (chymotrypsinogen B2)
- EHMT1 (euchromatic histone lysine methyltransferase 1)
- EAF2 (ELL associated factor 2)
- HEG1 (heart development protein with EGF like domains 1)
- AP3S2 (adaptor related protein complex 3 subunit sigma 2)
- EED (embryonic ectoderm development)
- COMT (catechol-O-methyltransferase)
- CLN5 (CLN5 lysosomal BMP synthase)
- CPT1A (carnitine palmitoyltransferase 1A)
- ADCY2 (adenylate cyclase 2)
- FBN1 (fibrillin 1)
- DPP6 (dipeptidyl peptidase like 6)
- KLHL21 (kelch like family member 21)
- FGF5 (fibroblast growth factor 5)
- JADE2 (jade family PHD finger 2)
- ZSCAN16 (zinc finger and SCAN domain containing 16)
- HAUS7 (HAUS augmin like complex subunit 7)
- CCDC40 (coiled-coil domain 40 molecular ruler complex subunit)
- RPL39L (ribosomal protein L39 like)
- ZNF79 (zinc finger protein 79)
- XBP1 (X-box binding protein 1)
- ADAMTS2 (ADAM metallopeptidase with thrombospondin type 1 motif 2)
- NHLRC2 (NHL repeat containing 2)
- AOX1 (aldehyde oxidase 1)
- CLXN (calaxin)
- CDKN2A (cyclin dependent kinase inhibitor 2A)
- SLC25A14 (solute carrier family 25 member 14)
- CHI3L1 (chitinase 3 like 1)
- ZNHIT2 (zinc finger HIT-type containing 2)
- EIF2B3 (eukaryotic translation initiation factor 2B subunit gamma)
- HEBP1 (heme binding protein 1)
- IFNA2 (interferon alpha 2)
- MRPL19 (mitochondrial ribosomal protein L19)
- IQGAP1 (IQ motif containing GTPase activating protein 1)
- ZNHIT6 (zinc finger HIT-type containing 6)
- ASIC2 (acid sensing ion channel subunit 2)
- ATP6V1D (ATPase H+ transporting V1 subunit D)
- CDC7 (cell division cycle 7)
- HADHB (hydroxyacyl-CoA dehydrogenase trifunctional multienzyme complex subunit beta)
- DSN1 (DSN1 component of MIS12 kinetochore complex)
- DCTN1 (dynactin subunit 1)
- ABHD2 (abhydrolase domain containing 2, acylglycerol lipase)
- BNC2 (basonuclin zinc finger protein 2)
- ZNF783 (zinc finger protein 783)
- ADAM28 (ADAM metallopeptidase domain 28)
- DICER1 (dicer 1, ribonuclease III)
- EPRS1 (glutamyl-prolyl-tRNA synthetase 1)
- AMDHD2 (amidohydrolase domain containing 2)
- SH3BP5 (SH3 domain binding protein 5)
- DCUN1D4 (defective in cullin neddylation 1 domain containing 4)
- COG7 (component of oligomeric golgi complex 7)
- PRR15L (proline rich 15 like)
- ARID4B (AT-rich interaction domain 4B)
- CNOT6 (CCR4-NOT transcription complex subunit 6)
- ADGRE5 (adhesion G protein-coupled receptor E5)
- BMP1 (bone morphogenetic protein 1)
- AK2 (adenylate kinase 2)
- CCL5 (C-C motif chemokine ligand 5)
- FAM149A (family with sequence similarity 149 member A)
- C10orf95 (chromosome 10 open reading frame 95)
- SMNDC1 (survival motor neuron domain containing 1)
- CPSF6 (cleavage and polyadenylation specific factor 6)
- CPSF1 (cleavage and polyadenylation specific factor 1)
- HRH4 (histamine receptor H4)
- ADM (adrenomedullin)
- ABCF1 (ATP binding cassette subfamily F member 1)
- AQP1 (aquaporin 1 (Colton blood group))
- ZMYM2 (zinc finger MYM-type containing 2)

Gene set: CPC006 SW948 6H-BRD-K53903639-80.0
